Set: Lenalidomide (hemihydrate)_LoVo
Species: Homo sapiens
Database: Harmonizome dataset Tahoe Therapeutics Tahoe 100M Perturbation Atlas
Description: Lenalidomide (hemihydrate) perturbation in LoVo cell line (Tahoe Therapeutics)
Set type: drug perturbation
Association: gene-drug perturbation associations by differential expression of gene following drug perturbation
Measurement: gene expression by RNA-seq

Increased expression (100):
MYO1E, AREG, FBXO11, PHLDA1, SLC38A2, ITGA2, ATP2B1, RPS19, RNF145, RPLP0, CLDN4, SLC6A20, RPS13, DSG3, DUSP5, RIMKLB, RPS23, SLC12A2, RPS21, RPS8, UBE2H, PELI1, RPL31, MT2A, RCOR1,
ITPRID2, CLIC5, SPINK13, RPL35A, RPS6, IMMP2L, S100P, NUDT4, PCBP2, PARD3B, PDZD8, TNFRSF21, ZSWIM6, RPL37A, BBS9, RPL23, RPL11, UGCG, RPS17, PPP3CA, RPLP2, INTS6, IQCJ-SCHIP1, RPL36, CADPS2,
HIVEP2, OXSR1, IFI27, FTL, PDLIM5, CCSER1, RAPGEF2, RPL29, TSC22D2, MACROD2, RPL9, PPP4R2, CATSPERB, RPS14, SAMD5, UMAD1, RPL28, TRAM1, TSPAN8, CPEB2, SEMA3C, ARIH1, PICALM, SLC2A13, NFAT5,
ST6GAL2, ARHGAP42, RANBP9, RNF43, STRIP2, GLCCI1, RPS10, RPS5, ENO2, DUSP4, MCL1, TIMM23B, RAP1B, RPS27, WNK1, WWOX, HLA-B, LGR4, NPTN, LMO7, MT1X, RPL7, JARID2, CCNH, FNDC3B

Decreased expression (100):
THSD4, MDM2, FLNB, ANXA2, HSPA5, PTMA, EPS8, TPT1, PTPRR, EZR, LAMB3, STAT1, PARP14, KLF5, PDE4D, HSP90AB1, FAT1, PLAC8, ACTG1, HSP90B1, ZC3HAV1, DENND1A, MSI2, CANX, IL1RAPL1,
CALB1, AOPEP, MX1, LGR5, RRBP1, DSG2, NPM1, PTPRK, BACE2, HDLBP, HNRNPA2B1, MYOF, MKI67, EEF2, RPS2, TCF12, RPL4, RIGI, AHNAK, CUX1, SLCO1B3, ACTN4, TNFRSF10B, TPM4, TBL1XR1,
TAX1BP1, TAS2R14, IFRD1, RNF213, RHPN2, GCC2, YWHAZ, RAD51B, RPL13A, CTNNA1, KRT18, KRT8, TRIM2, ITGB4, SQSTM1, IQGAP1, GPRC5A, RAB1A, PATJ, MAML2, EIF3A, POLR2A, IRF1, AP3B1, GAPDH,
XAF1, GMDS, WWC1, SEMA4B, PPARG, FGD4, KIF5B, AGAP1, VCL, KDM3A, SBF2, PCDHB16, FERMT1, SH3D19, PIK3AP1, TAF1D, MYO1D, RIN2, SERPINE2, YBX1, RPL26, NPSR1, CSTPP1, TXNRD1, COBL
